Gene list: TRDMT1
Species: Homo sapiens
Database: Harmonizome dataset LINCS L1000 CMAP CRISPR Knockout Consensus Signatures
Description: tRNA aspartic acid methyltransferase 1. This gene encodes a protein responsible for the methylation of aspartic acid transfer RNA, specifically at the cytosine-38 residue in the anticodon loop. This enzyme also possesses residual DNA-(cytosine-C5) methyltransferase activity. While similar in sequence and structure to DNA cytosine methyltransferases, this gene is distinct and highly conserved in its function among taxa. [provided by RefSeq, Jun 2010] (NCBI Entrez Gene Database, 1787)
Link: https://ncbi.nlm.nih.gov/gene/1787
Set type: gene perturbation
Association: gene-gene associations by differential expression of gene A following perturbation of gene B
Measurement: gene expression by L1000 assay

Increased expression (250):
VTCN1, FCGBP, BHLHE41, KRT15, SERPINB2, S100A7, FABP7, HEY1, KRT14, DHDDS, KCNJ16, KRT5, IKBKE, CSTA, SRPX, SLC4A4, PPP1R13B, FAM107A, MT1X, NTRK2, TFPI2, NID2, AKAP12, PTHLH, SSPN,
RARRES1, CXCL5, SOX10, ALCAM, S100A8, LTF, PEG10, BAMBI, POSTN, IFI16, GNG11, MYB, CXCL8, TFAP2C, CYBA, PIP, EIF5A, CRYAB, KIF2C, CCL20, LCN2, COL9A2, GPRC5B, LIMCH1, TNFAIP3,
ENAH, ARHGDIB, ZIC1, HSPA1A, ADAMTS1, AZGP1, CSRP2, PRAME, TSPYL5, GJA1, CX3CR1, BBOX1, NRCAM, THBS2, EHF, C3, DRC9, BEX4, MTUS1, RNASET2, CRYBG1, IGSF3, TSPO, GABRP, MYO1C,
DCT, SYNM, PROM1, JAG1, MGP, CX3CL1, PADI2, ACTA2, RCAN1, PPP2R3A, ADGRG6, ARMCX2, JAG2, MARCKS, CHI3L2, CRABP1, PRKAR2B, NDRG2, SRGN, UCHL1, DEPTOR, LGALS9, SPARC, PMP22, PDGFRL,
TMEM255A, SLC18A1, YTHDF1, CA4, ARMCX6, PYCARD, MAL, PPP1R3C, CALML5, CLDN8, KRT23, CMPK1, ADI1, LGMN, LGR5, RGS5, CALR, SGK1, PMP2, FTH1, ADM, EYA2, ABCA1, GRAMD2B, TYRP1,
LY75, SLPI, LUM, ENTREP1, EMP1, LYN, KLK8, SH3TC1, PDE4B, KLK7, RFC5, FRMD4B, IGFBP5, RB1, FOSB, SERPINE2, AKR1B1, RND3, ATF3, NQO1, WWC1, PLAAT4, MACIR, AEBP1, CLCA4,
STMN2, NUP93, DIPK1A, WWTR1, RSL1D1, ANOS1, CRK, NRIP3, LY6D, APOC2, BSPRY, MALL, EPB41L1, MCAM, EZR, ADD3, SELE, PUF60, CDKN1A, CYB5R2, EEF1D, WFDC2, KLF4, TCP1, ICAM2,
PMEL, RBM34, CPM, HSPB1, PI3, CXADR, FAM171A1, SELENOW, PRR7, ADGRL2, ATP1A2, ISG20, RCBTB2, SLC2A10, KYNU, COL11A1, TRAF3IP2, MID1, DOK5, KLF2, ABLIM1, MT1HL1, YWHAZ, SEC63, KLK11,
TP63, ADCY2, LAMA4, VAV3, SWAP70, SUSD4, PDCD4, GPX1, LEFTY1, APOLD1, SLC15A2, LAPTM5, RRAS2, HOXD1, FAR2, LXN, IGFBP4, MUC5AC, PPFIBP2, TDRD7, HCLS1, HOMER2, CLEC2B, TIMP4, ATP10B,
CD74, TRIM29, MYBPC1, PTGER4, MT1F, KAZN, TUFT1, ANXA2, NSG1, MLF1, MSN, ROBO1, SPARCL1, VWF, ARMCX1, CCN3, JAK1, KRT13, POPDC3, RUNX3, SOSTDC1, NANS, MS4A12, CXCL12, MT3

Decreased expression (250):
SERPINA1, CHP1, S100P, CPA3, NPTN, MICAL2, SERPINI1, PRDX2, PRKCB, CXCL13, TOX3, CYP4F3, SELENOP, ABHD4, ENPP2, NELL2, TBL1X, CEACAM6, GNAS, IL2RB, SDC2, F13A1, CST1, TGM2, CEACAM5,
SIRT3, SLC27A2, SETD5, CHKB, ZNF12, MCOLN1, FABP1, PDGFC, SLC1A1, NFAT5, ZBTB20, RPA3, PGAM1, TM4SF4, CYFIP2, SIAH2, ZDHHC11, RAD23B, CXCR4, RAMP1, BASP1, GOLIM4, UGT2B4, IGF1, ENC1,
ATP6V1D, KIF5B, MS4A1, SLIT2, ZFP36L1, ENPP1, ABHD2, FBXO9, CANT1, CCL19, CD1C, SNX1, IL7R, TMEM158, PRF1, SFTPB, F5, TENT4A, UGT2B15, PHACTR2, S100A12, P4HTM, AGR2, SLC38A1, HCFC1R1,
CXCL10, CYP2C8, SLC37A4, TSEN2, CCDC86, TGFBI, CD8A, TMEM106B, C1QTNF3, TM7SF2, PPL, VDAC1, DMAC2L, BAG2, GBA1LP, RASA4, TM2D3, TTR, REXO2, BCL6, MSANTD2, ZBTB38, FAXDC2, HEPH, GRIA2,
CCDC92, ADRB2, CDA, GSE1, BCHE, CYP3A5, MMP9, PTGER3, CDKN2A, CDO1, RHOBTB3, UBE3C, ELOB, KMT2A, CHN2, MICU2, RBBP8, ALDOB, PXMP2, PAGE4, CDK13, NFKBIE, CYTIP, FGF9, MIR22HG,
ANPEP, CYP3A4, HP, CCND2, BMERB1, DDX10, ECI2, CYP2C9, NFATC3, CYP4F2, CNIH4, BANK1, HECTD4, LSR, AADAC, NRGN, GZMK, APOM, BLVRB, FKBP11, RCN2, CPVL, CHN1, DNAJA3, HSD17B6,
CERK, CLC, TARS1, HSD11B1, PCK1, PARP4, ITK, SERPINB8, TAP1, DAXX, BPHL, MRPL57, APOC3, C4BPA, SERPINB9, NPY1R, C4BPB, SYT1, GBP2, SLBP, GPR88, APLP2, SLC16A7, HMG20B, C7,
FCN1, CADPS2, KANK2, INTS6, SFTPC, FIS1, PPP3CA, VKORC1, HBD, MPP1, HSD17B8, GSTT1, PCSK6, DUSP2, GLS2, GNMT, VARS1, RAB40B, DHRS7, EIF1B, CPB2, CBX6, N4BP2L2, F2R, ZMYM2,
PLN, SLC2A2, ADGRE5, RIPOR2, BCL2L1, TFF3, SHMT2, SORD, GREM1, COXFA4, MAP2K1, THYN1, MMP11, LPIN2, CAMKK2, FAM13A, ASXL2, PSPC1, CDK8, CDC42EP3, FILIP1L, C5AR1, JADE2, ACSL5, NEAT1,
BRD4, H2BC12, SIDT2, CES1, LRIG1, TMEM260, LEF1, GEM, PRUNE1, BRD2, WIPI2, ALDH1B1, PNMA1, ACAA2, ABCA2, DUSP6, SULT2A1, CPB1, HOXB2, SERF2, TGOLN2, NHS, PUS3, REV3L, TPSAB1
